# Berbamine (dihydrochloride)_NCI-H1792

Organism: Homo sapiens
Source: Harmonizome dataset Tahoe Therapeutics Tahoe 100M Perturbation Atlas
Set type: drug perturbation
Association: gene-drug perturbation associations by differential expression of gene following drug perturbation
Measurement: gene expression by RNA-seq

Berbamine (dihydrochloride) perturbation in NCI-H1792 cell line (Tahoe Therapeutics)

Increased expression (100):
NAV2, IGFBP3, GRB10, EIF4H, SMAD3, HIVEP2, CD55, PTPN12, NAMPT, ZCCHC7, DOCK5, SERPINE2, SLC6A6, FLNB, VEGFA, CALU, NBAS, KLF7, SRGAP1, SEC31A, AKAP12, PCBP2, TNIP1, AKAP13, HNRNPA1,
OPTN, BASP1, CD44, SEC23A, SRRM2, RUNX2, MAML2, MYH9, NDRG1, TTC3, ABCA1, YEATS2, SF3B1, RBMS3, GOLGA4, DOCK4, ASXL1, ADD3, MSN, ZNRF1, EEF2, PTEN, BNIP3, ZEB2, HUWE1,
FHIP1A, MAP3K5, LUZP1, AKAP9, TFG, EIF3B, HECTD1, CCNY, CD109, DPYSL3, ZMIZ1, MMAB, STRN3, SHB, RAB10, SNX9, KCNMA1, SAMD4A, CEP250, LRRC49, GFPT1, CLTC, FAM120A, ANXA2, KANSL3,
NPC1, DMXL2, PCNX1, MRPS6, ANXA5, FNIP1, PICALM, ZNF292, ARID3B, MON2, MAP4K4, BBX, ATP13A3, PPP1R12B, GDI2, SERPINB9, PRRC2B, AOPEP, BACE2, CNOT12, ITGB1, MINDY2, GOLPH3, SIPA1L1, ANKRD36

Decreased expression (100):
- GAPDH (glyceraldehyde-3-phosphate dehydrogenase)
- HSP90B1 (heat shock protein 90 beta family member 1)
- SDK1 (sidekick cell adhesion molecule 1)
- HMGA2 (high mobility group AT-hook 2)
- HSPA5 (heat shock protein family A (Hsp70) member 5)
- FTL (ferritin light chain)
- PDE4D (phosphodiesterase 4D)
- TMSB10 (thymosin beta 10)
- STC1 (stanniocalcin 1)
- FN1 (fibronectin 1)
- CXCL8 (C-X-C motif chemokine ligand 8)
- MT2A (metallothionein 2A)
- LOX (lysyl oxidase)
- ITGA2 (integrin subunit alpha 2)
- APBB2 (amyloid beta precursor protein binding family B member 2)
- IMMP2L (inner mitochondrial membrane peptidase subunit 2)
- ITPR1 (inositol 1,4,5-trisphosphate receptor type 1)
- ZNF804A (zinc finger protein 804A)
- ZSWIM6 (zinc finger SWIM-type containing 6)
- AGAP1 (ArfGAP with GTPase domain, ankyrin repeat and PH domain 1)
- PSD3 (pleckstrin and Sec7 domain containing 3)
- IER3 (immediate early response 3)
- SP100 (SP100 nuclear body protein)
- CAMK1D (calcium/calmodulin dependent protein kinase ID)
- SAMD9 (sterile alpha motif domain containing 9)
- INTS6 (integrator complex subunit 6)
- FAM20C (FAM20C golgi associated secretory pathway kinase)
- LMAN1 (lectin, mannose binding 1)
- VIM (vimentin)
- SERPINE1 (serpin family E member 1)
- RPLP1 (ribosomal protein lateral stalk subunit P1)
- PARP14 (poly(ADP-ribose) polymerase family member 14)
- CDH13 (cadherin 13)
- PTMA (prothymosin alpha)
- UBE2E2 (ubiquitin conjugating enzyme E2 E2)
- CA12 (carbonic anhydrase 12)
- CANX (calnexin)
- ERRFI1 (ERBB receptor feedback inhibitor 1)
- GLCCI1 (glucocorticoid induced 1)
- AHNAK (AHNAK nucleoprotein)
- TPT1 (tumor protein, translationally-controlled 1)
- PDIA3 (protein disulfide isomerase family A member 3)
- LRMDA (leucine rich melanocyte differentiation associated)
- STAT1 (signal transducer and activator of transcription 1)
- NAP1L1 (nucleosome assembly protein 1 like 1)
- ERN1 (endoplasmic reticulum to nucleus signaling 1)
- RAB1A (RAB1A, member RAS oncogene family)
- NLK (nemo like kinase)
- PHLDA1 (pleckstrin homology like domain family A member 1)
- MAP1B (microtubule associated protein 1B)
- PLOD2 (procollagen-lysine,2-oxoglutarate 5-dioxygenase 2)
- ATG7 (autophagy related 7)
- MTSS1 (MTSS I-BAR domain containing 1)
- MECOM (MDS1 and EVI1 complex locus)
- MARCKS (myristoylated alanine rich protein kinase C substrate)
- UBR5 (ubiquitin protein ligase E3 component n-recognin 5)
- ARIH1 (ariadne RBR E3 ubiquitin protein ligase 1)
- COXFA4L3 (cytochrome c oxidase associated subunit FA4L3)
- PAPPA (pappalysin 1)
- BTG1 (BTG anti-proliferation factor 1)
- AADAC (arylacetamide deacetylase)
- CDK14 (cyclin dependent kinase 14)
- PARD3 (par-3 family cell polarity regulator)
- IFI6 (interferon alpha inducible protein 6)
- CFAP20DC (CFAP20 domain containing)
- GBE1 (1,4-alpha-glucan branching enzyme 1)
- STXBP5 (syntaxin binding protein 5)
- NAV1 (neuron navigator 1)
- TAS2R14 (taste 2 receptor member 14)
- GLIS3 (GLIS family zinc finger 3)
- MX2 (MX dynamin like GTPase 2)
- TGFB1 (transforming growth factor beta 1)
- SUPT3H (SPT3 homolog, SAGA and STAGA complex component)
- UBC (ubiquitin C)
- CUX1 (cut like homeobox 1)
- PLCB1 (phospholipase C beta 1)
- NFAT5 (nuclear factor of activated T cells 5)
- MAGI2 (membrane associated guanylate kinase, WW and PDZ domain containing 2)
- TFPI2 (tissue factor pathway inhibitor 2)
- GFPT2 (glutamine--fructose-6-phosphate transaminase 2)
- H1-0 (H1.0 linker histone)
- ZBTB20 (zinc finger and BTB domain containing 20)
- COL7A1 (collagen type VII alpha 1 chain)
- HDAC4 (histone deacetylase 4)
- RPS24 (ribosomal protein S24)
- RPS16 (ribosomal protein S16)
- TANC2 (tetratricopeptide repeat, ankyrin repeat and coiled-coil containing 2)
- EFCAB13 (EF-hand calcium binding domain 13)
- TRIO (trio Rho guanine nucleotide exchange factor)
- NRG1 (neuregulin 1)
- PLSCR1 (phospholipid scramblase 1)
- GALNT18 (polypeptide N-acetylgalactosaminyltransferase 18)
- RPS25 (ribosomal protein S25)
- S100A10 (S100 calcium binding protein A10)
- TNNC1 (troponin C1, slow skeletal and cardiac type)
- VCL (vinculin)
- RPS6 (ribosomal protein S6)
- PGK1 (phosphoglycerate kinase 1)
- HSP90AB1 (heat shock protein 90 alpha family class B member 1)
- RPL32 (ribosomal protein L32)
